# CPC014 A375 6H-c247-10.0

Organism: Homo sapiens
Source: Enrichr library LINCS L1000 Chem Pert
Set type: genes differentially expressed after treatment with a drug or compound
Resource: https://clue.io/

Up-regulated or higher (117):
ABCE1, ACO1, ACTG1, ADAR, ADCY2, AGO2, AKR1C3, ALDH18A1, ANXA11, APOE, APOOL, AQP1, ARHGAP28, ARL4A, ARMC1, ART1, ASPH, ATF1, ATG10, ATP11A, ATP1A1, ATP2A3, ATP5F1D, ATXN10, ATXN3,
AZIN1, B4GALT4, BACE1, BCKDK, BCL10, BCR, BMP15, BTNL2, C6orf62, CALU, CAMK1G, CBFA2T2, CBLL1, CBX3, CCDC91, CCR9, CD244, CD84, CDC20, CDC45, CELSR1, CENPS, CEP85, CERS4, CLDN7,
CLINT1, CNOT3, CNOT8, COMT, COPS8, CWC25, CYP4A11, DCAF11, DCTD, DDX18, DHRS7, DR1, DSG2, EDNRB, EHD1, EIF4E, EMC7, EPB41L2, EPB41L3, ERAP1, EZH2, FAM182B, FAM30A, FDFT1, FOXI1,
FZD3, G3BP1, GATA1, GTF2H2B, GTF3A, HMX1, HNRNPH3, HTR5A, IFI44L, IL17RC, ITGB5, JPT2, KIF5B, LAP3, LFNG, LHCGR, LOXL3, METTL16, MLN, MOCS2, MRPL20, MTCL1, NOX4, NPM1, NPM3,
PHAF1, PHKB, PPAN, PRKCI, PTK2B, RAC2, RAP1GAP, RASGRP2, SIRT3, SMC1A, STXBP1, SYK, TMEM267, UGCG, ULK2, WSB1, XBP1

Down-regulated or lower (51):
ABCD3, ADAM17, ADRB3, ALMS1, AP3S2, ARHGAP33, ARPC2, ARTN, ASMT, ATF7IP, ATP2C1, ATP6V0C, CASKIN2, CD163, CDH2, CHIC2, CLEC7A, COPZ1, CREBBP, CYP1B1, DNAH3, DTNA, EBP, EIF2B3, EIF5A,
ERG, FRS3, GHITM, GPR31, HBB, HTR3A, ITGA8, KAZALD1, LAMP2, LBP, LINC00472, LSM14A, NPRL3, RAB27A, RETREG2, SMYD3, SOS2, ZNF407, ZNF783, ZNF787, ZNF79, ZNF821, ZNF862, ZNHIT2, ZNHIT3,
ZNHIT6
